# CPC012 SKB 24H-BRD-K82837433-10.0

Organism: Homo sapiens
Source: Enrichr library LINCS L1000 Chem Pert
Set type: genes differentially expressed after treatment with a drug or compound
Resource: https://clue.io/

Up-regulated or higher (54):
ACAA2, ACTL7A, ADCY9, ADH5, ADI1, ADRA1A, AK2, ALG8, AMDHD2, ARHGAP19, ASGR1, ASMTL, ASRGL1, BCAT2, BRAP, C5, CASP6, CBLB, CBLL1, CD164, CLN5, COL14A1, CORIN, CPA4, CYP2W1,
DICER1, EPN2, FBXL6, GHR, GHRHR, GRN, GTF2H3, HUNK, HUS1, IFT74, ITSN1, KATNA1, MMP1, MVB12B, NFX1, NR4A3, OSGIN1, PLCE1, POU3F2, QTGAL, RIMS2, RNASEH2A, SNCA, SPINK2, SQLE,
SRC, STIMATE, TRIM13, TUBB6

Down-regulated or lower (46):
ABI2, ACO2, ADGRB1, AGER, ARFGEF1, BAD, BAHD1, BEND5, CALML5, CASKIN2, CCL5, CCNC, CLN3, CLOCK, CRB1, CRCT1, DOCK6, ELOC, GORASP2, GPRASP3, HMBS, IGFBP1, KSR1, LEPR, MFNG,
MOG, P2RY13, PIN1, POLR1HASP, RETREG2, TAF1D, WNT6, ZNF329, ZNF783, ZNF787, ZNF79, ZNF839, ZNHIT2, ZNHIT3, ZNHIT6, ZPBP, ZRSR2, ZSCAN12, ZSCAN16, ZYX, ZZEF1
